# LJP005 HS578T 3H-GSK-1059615-3.33

Organism: Homo sapiens
Source: Enrichr library LINCS L1000 Chem Pert
Set type: genes differentially expressed after treatment with a drug or compound
Resource: https://clue.io/

Up-regulated or higher (42):
ABCA5, ABHD4, ACP3, BTG1, CNPY3, CYP1B1, DDIT3, DSP, ENC1, EPHA3, FGFR1, FNBP1, FZD7, GSN, IER3, ITGAV, KLF4, LYPD1, MAGED1, MAP1B, MARCKS, MDK, MSMB, NEFH, NR4A2,
NUPR1, PEG10, PLPP3, PPP3CA, PSAP, PTGIS, PTN, RPS11, SAT1, SNHG32, SOX4, ST6GALNAC2, STX1A, SYNGR3, SYNM, TXNIP, ZNF586

Down-regulated or lower (37):
SLC39A8 SPP1 PI3 GUCY1A1 SCG5 HMGCS1 GSTT1 IL1R2 LAMA3 AREG SLC30A1 ITGB1BP1 HSPA2 CLDN7 CDC25A RRS1 C1QA CTSZ TACSTD2 DDIT4 TNFRSF21 TMSB15A RASIP1 SIRT3 ARHGDIB
HSPA1A SRI MAGEA3 TTC39A SACM1L CXCL14 FCER1A SLPI MREG FABP5 PRKCH IL32
